Set: CPC002 HA1E 24H-pp 2-10.0
Species: Homo sapiens
Database: Enrichr library LINCS L1000 Chem Pert
Set type: genes differentially expressed after treatment with a drug or compound
Resource: https://clue.io/

Up-regulated or higher (123):
ABCE1 ACOX1 ACTL7A ADAP1 ADAR ADCY9 ADI1 AFF1 AKTIP ALDH1L1 ALDH9A1 ALG12 ALMS1 ANAPC5 ANKRD13C-DT ANKRD2 ANXA2P1 ANXA2P2 AOX1 AP2B1 APOE APOOL ARAP3 ARIH1 ARMC6
ASB6 AURKA BCAP29 BCAT2 BCKDHB BTF3P11 C6orf62 CA3 CALY CASP6 CCKBR CD4 CDC45 CES1P1 CLEC16A COX7A2 CRY2 CYP2E1 CYTH1 DEFB1 DNASE1L2 DPT DYRK2 EID1 EPRS1
ETAA1 FAM182B FAM53B FBXO24 FDFT1 FFAR2 FGFR2 FRS2 FZD9 GART GCLC GGT1 GNB1 GPLD1 GSAP GTPBP8 HESX1 IFT74 IGF1R INTS9 IPPK IQGAP1 ITGA8 ITGB1BP1 ITGBL1
ITIH4 KAT8 KAZN KBTBD11 KCND3 KCNK5 KLHL27 KRT31 MAPRE3 MFNG MSX1 MTCL1 NCR1 NFATC3 NOP14-AS1 NPDC1 NR0B1 NR0B2 NR3C1 NRIP3 OCEL1 OGT OR7A5 OXSM PAF1
PCNA PGGT1B PIP PIP4K2A PLA2G2E PLEKHH3 POLR2I PPP1CA PPP2R5A PRMT8 RAC2 SIGLEC8 SPICE1 TCTA THAP9 TM9SF1 ULK2 UQCRC2 WSB1 ZKSCAN4 ZNF232 ZNF646 ZNF816

Down-regulated or lower (100):
CLTA, CALU, ETV3, ETS2, DBH, ANXA11, CEP85, GGA1, RNPS1, CFLAR, ABCB6, HFE, CDK10, BMP15, FGFR2, ADAMTS7, CTBS, RAD54L2, PRCP, SSBP2, DEPDC5, CEP57, RNH1, TARBP1, CARMIL1,
CORIN, ASPH, C11orf71, CDKN2D, HLA-DMA, FAIM, ARHGAP26, CCDC59, CPS1-IT1, AKT1, STIMATE, MIR9-1HG, AAGAB, DYRK1B, PTPN1, HSD17B11, MPIG6B, SBSPON, AP1M2, CEP72, SLC5A6, ESS2, CBFA2T2, EIF3M, CDC40,
ME2, CHRNA9, PXN, NIPSNAP1, GADD45B, F10, NOTCH1, RAP2C, SLC2A6, DR1, CPNE6, EDEM3, CPS1, CTNND1, ARL4C, E2F4, PSMD9, APC2, CENPS, GGA2, GP2, DDX31, AASS, GNB5, PTK2B,
COL19A1, SH3BP5, C9, IKBKE, CTBP2, FOXG1, ADSS2, AP3D1, ASRGL1, STMN1, YJU2, GPC1, BTC, BATF, DYNLT1, DRAM1, ADCY2, GJB5, GRN, ENTPD1, BABAM2, ARHGDIA, ARL4D, SLCO5A1, CCL11
